Organism: Homo sapiens
Source: Enrichr library LINCS L1000 Chem Pert
Set type: genes differentially expressed after treatment with a drug or compound
Resource: https://clue.io/

Up-regulated or higher (115):
ADD3, AK2, ALAS1, AP3D1, APBA1, APBB2, ARHGAP28, ARIH2, ARPC2, ARSD, ATF7IP, ATP6V0E1, AVEN, BAP1, BAX, BCL7C, BHMT2, BIN3, C1orf116, CA12, CACNA1D, CALCRL, CAMK2B, CCHCR1, CCKBR,
CCNA1, CCNA2, CCND2, CD164, CD7, CDC14A, CDKN2A, CEP72, CFDP1, CHRND, CLASP2, CLEC16A, COL1A1, CRH, CRISP1, CYP2E1, DAG1, DCTD, DLK2, DNAJC6, DNASE1L3, DR1, DSG2, DST, DSTNP2,
EDA, EDNRA, EI24, ELP4, EMG1, ERBB3, FAM53C, FAS, FBXO24, FRS2, GALNT3, GHR, GK, GNAI2, GNAQ, GNB5, HCG4B, HNRNPA3, HNRNPL, HRH4, HSPA1L, HTR5A, IFNGR1, ITCH, ITGB5,
KATNA1, KIAA0753, LAP3, LSM14A, MARS1, MELK, MPC2, MSX1, NEU2, NFIB, NFKB2, NOTCH1, NR0B1, NSG2, ODR4, P4HA2, PBX1, PLEKHM1, PMEPA1, PPIG, PPP1R3D, RAB3GAP2, RASA1, REEP4, REX1BD,
RPA1, SLC35B1, STK10, TAF1A, TAF7L, TCP11L1, TMEM259, TOR1A, TRIM2, VCAM1, WNT7A, WSB2, XK, ZNF862, ZNF91

Down-regulated or lower (139):
- RAB21 (RAB21, member RAS oncogene family)
- LINC01565 (long independently transcribed non-coding RNA 1565)
- ZNF783 (zinc finger protein 783)
- ZZEF1 (zinc finger ZZ-type and EF-hand domain containing 1)
- CAND2 (cullin associated and neddylation dissociated 2 (putative))
- ARHGEF17 (Rho guanine nucleotide exchange factor 17)
- ATP6V1D (ATPase H+ transporting V1 subunit D)
- DAXX (death domain associated protein)
- GPR25 (G protein-coupled receptor 25)
- ANK2 (ankyrin 2)
- SHB (SH2 domain containing adaptor protein B)
- CHRNB1 (cholinergic receptor nicotinic beta 1 subunit)
- ZNF787 (zinc finger protein 787)
- DSP (desmoplakin)
- FOXD2 (forkhead box D2)
- POP4 (POP4 ribonuclease P/MRP subunit)
- POLD4 (DNA polymerase delta 4, accessory subunit)
- HBB (hemoglobin subunit beta)
- CTRL (chymotrypsin like)
- ZSCAN16 (zinc finger and SCAN domain containing 16)
- EYA2 (EYA transcriptional coactivator and phosphatase 2)
- UBE2L6 (ubiquitin conjugating enzyme E2 L6)
- ERGIC3 (ERGIC and golgi 3)
- NRIP3 (nuclear receptor interacting protein 3)
- DEGS1 (delta 4-desaturase, sphingolipid 1)
- DENR (density regulated re-initiation and release factor)
- GINS2 (GINS complex subunit 2)
- VPS72 (vacuolar protein sorting 72 homolog)
- ZSCAN12 (zinc finger and SCAN domain containing 12)
- PIGB (phosphatidylinositol glycan anchor biosynthesis class B)
- ZNHIT2 (zinc finger HIT-type containing 2)
- CRB1 (crumbs cell polarity complex component 1)
- LRP3 (LDL receptor related protein 3)
- ABCC6 (ATP binding cassette subfamily C member 6)
- IARS2 (isoleucyl-tRNA synthetase 2, mitochondrial)
- ADM (adrenomedullin)
- CCDC81 (coiled-coil domain containing 81)
- CROCCP3 (CROCC pseudogene 3)
- CRYBB1 (crystallin beta B1)
- GNAS (GNAS complex locus)
- ELK4 (ETS transcription factor ELK4)
- ARHGAP33 (Rho GTPase activating protein 33)
- BLCAP (BLCAP apoptosis inducing factor)
- ZPBP (zona pellucida binding protein)
- ACSF2 (acyl-CoA synthetase family member 2)
- ZNF93 (zinc finger protein 93)
- CRY2 (cryptochrome circadian regulator 2)
- CTNS (cystinosin, lysosomal cystine transporter)
- NCKAP1 (NCK associated protein 1)
- BHLHE40 (basic helix-loop-helix family member e40)
- GNAT1 (G protein subunit alpha transducin 1)
- ZNF84 (zinc finger protein 84)
- GAPDH (glyceraldehyde-3-phosphate dehydrogenase)
- CNOT7 (CCR4-NOT transcription complex subunit 7)
- TCERG1 (transcription elongation regulator 1)
- ZP2 (zona pellucida glycoprotein 2)
- EPS8 (EGFR pathway substrate 8, signaling adaptor)
- CPS1 (carbamoyl-phosphate synthase 1)
- ZNF79 (zinc finger protein 79)
- P3H2 (prolyl 3-hydroxylase 2)
- GMIP (GEM interacting protein)
- BSPRY (B-box and SPRY domain containing)
- ZNHIT3 (zinc finger HIT-type containing 3)
- NALF2 (NALCN channel auxiliary factor 2)
- AASS (aminoadipate-semialdehyde synthase)
- CD6 (CD6 molecule)
- ADCK2 (aarF domain containing kinase 2)
- COL6A1 (collagen type VI alpha 1 chain)
- GYS1 (glycogen synthase 1)
- TSPAN3 (tetraspanin 3)
- NPBWR2 (neuropeptides B and W receptor 2)
- CDHR1 (cadherin related family member 1)
- EHMT1 (euchromatic histone lysine methyltransferase 1)
- CPS1-IT1 (CPS1 intronic transcript 1)
- FDFT1 (farnesyl-diphosphate farnesyltransferase 1)
- GABRR2 (gamma-aminobutyric acid type A receptor subunit rho2)
- AIMP2 (aminoacyl tRNA synthetase complex interacting multifunctional protein 2)
- AURKA (aurora kinase A)
- CLN3 (CLN3 lysosomal/endosomal transmembrane protein, battenin)
- CHD3 (chromodomain helicase DNA binding protein 3)
- ITCH (itchy E3 ubiquitin protein ligase)
- B3GALT1 (beta-1,3-galactosyltransferase 1)
- PMP22 (peripheral myelin protein 22)
- CUL4B (cullin 4B)
- CD81 (CD81 molecule)
- USP14 (ubiquitin specific peptidase 14)
- ARHGAP25 (Rho GTPase activating protein 25)
- AARS1 (alanyl-tRNA synthetase 1)
- HEATR1 (HEAT repeat containing 1)
- GHITM (growth hormone inducible transmembrane protein)
- ZNHIT6 (zinc finger HIT-type containing 6)
- FKBP1A (FKBP prolyl isomerase 1A)
- SMNDC1 (survival motor neuron domain containing 1)
- ZRSR2 (zinc finger CCCH-type, RNA binding motif and serine/arginine rich 2)
- AASDHPPT (aminoadipate-semialdehyde dehydrogenase-phosphopantetheinyl transferase)
- COBLL1 (cordon-bleu WH2 repeat protein like 1)
- CLOCK (clock circadian regulator)
- STAT5B (signal transducer and activator of transcription 5B)
- AARSD1 (alanyl-tRNA synthetase domain containing 1)
- DMC1 (DNA meiotic recombinase 1)
- MYO1F (myosin IF)
- ACTN4 (actinin alpha 4)
- ZDHHC6 (zDHHC palmitoyltransferase 6)
- ALX3 (ALX homeobox 3)
- CHRNA4 (cholinergic receptor nicotinic alpha 4 subunit)
- BCR (BCR activator of RhoGEF and GTPase)
- DIRAS3 (DIRAS family GTPase 3)
- FPGT (fucose-1-phosphate guanylyltransferase)
- ZYX (zyxin)
- SNHG20 (small nucleolar RNA host gene 20)
- HADH (hydroxyacyl-CoA dehydrogenase)
- ZNRF4 (zinc and ring finger 4)
- AMD1 (adenosylmethionine decarboxylase 1)
- DNAJB5 (DnaJ heat shock protein family (Hsp40) member B5)
- FBXO11 (F-box protein 11)
- JPT2 (Jupiter microtubule associated homolog 2)
- NPC1 (NPC intracellular cholesterol transporter 1)
- TMCO1 (transmembrane and coiled-coil domains 1)
- ARAP2 (ArfGAP with RhoGAP domain, ankyrin repeat and PH domain 2)
- ZNHIT1 (zinc finger HIT-type containing 1)
- SH3BP5 (SH3 domain binding protein 5)
- CDKN1C (cyclin dependent kinase inhibitor 1C)
- ZNF839 (zinc finger protein 839)
- HLA-DMA (major histocompatibility complex, class II, DM alpha)
- CASP10 (caspase 10)
- RFX5 (regulatory factor X5)
- BCLAF1 (BCL2 associated transcription factor 1)
- CHRNG (cholinergic receptor nicotinic gamma subunit)
- TOP2A (DNA topoisomerase II alpha)
- POLR1HASP (POLR1H antisense, pseudogene)
- FOXF1 (forkhead box F1)
- CCL5 (C-C motif chemokine ligand 5)
- AXIN1 (axin 1)
- DUSP3 (dual specificity phosphatase 3)
- RAC2 (Rac family small GTPase 2)
- CCNP (cyclin P)
- CCZ1 (CCZ1 vacuolar protein trafficking and biogenesis associated)
- PLEKHH3 (pleckstrin homology, MyTH4 and FERM domain containing H3)
- EP300 (EP300 lysine acetyltransferase)

Set: CPC013 A549 24H-BRD-K64606589-10.0
